Organism: Homo sapiens
Source: Enrichr library Gene Perturbations from GEO
Set type: genes differentially expressed after knockdown, knockout, mutation or overexpression of the named gene
Resource: http://www.ncbi.nlm.nih.gov/geo/

Up-regulated or higher (482):
LRRC37A, SEPTIN7, TPR, SLIT2, NOC3L, SYNE2, SNX4, MIER3, VAMP7, DNAJC10, ZNF765, RPP40, EIF3E, ANKRD50, TASOR, NDUFA5, TTK, PKN2, CD109, NUP153, USP9X, POT1, YES1, MRPL42, ZNF146,
SMC4, USPL1, ATP13A3, DMTF1, ZNF644, AASS, SCUBE3, MTM1, MYEF2, ERBIN, USP32P1, SHLD2P1, UHMK1, SEMA3C, AMPH, ADAM9, ZNF542P, STAG2, SEC62, SMARCA5, CFAP97, RAP2A, PNPLA8, CHMP2B, CLMP,
GPNMB, ESCO2, ATRX, IFI44L, PARP14, ARHGAP29, NEDD1, ZNF280C, KIAA1586, TOP2B, ZMYM2, TOP2A, UTRN, ABCD3, GPCPD1, MPDZ, BNIP2, ATAD2, CUL4B, LAMA1, MSMO1, CDC5L, SMC3, PRRX1, TAX1BP1,
TCF12, CYTOR, PCM1, HAUS6, SLC38A3, SLC39A10, RIMOC1, OAS1, MYO10, UBR2, TMEM123, KNTC1, CEP170, PRPF40A, UBA6, RBAK, DNTTIP2, DOCK10, PTBP2, CXADR, LUC7L3, GJA1, PPP4R3B, SECISBP2L, CTDSPL2,
SETX, RFX7, PTPRK, ZNF451, IFIT1, CLDN4, NR1D2, PELI2, LRCH2, BBX, RAI14, BRD10, SLK, HMCN1, FBN1, BAZ1A, FAM111B, WNT5A, KMT2E, NBN, INSIG1, CALD1, BLK, USP16, CDK1,
ACSL4, RANBP2, HMMR, RGPD8, AKAP11, U2SURP, ATP11B, SACM1L, CD46, ZNF292, ZBTB20, RIOX2, DOCK7, ARFGEF1, PLK4, NBEAL1, ARHGAP18, SCD, TBK1, NOL8, BRIP1, EIF5B, GSKIP, IL6ST, STARD4,
FASN, CYP27A1, ZKSCAN8, LIFR, TKTL1, BCLAF1, CKAP2, SMCHD1, LOC653653, PELI1, ZNF845, SLC35A3, VPS13A, DDX60L, ZZZ3, ACADM, ROCK1, SLC7A11, NSRP1, SLC4A7, LMAN1, USP34, MARCHF7, EPHA4, LRRC40,
LYST, ICE2, ITGAV, COG6, LMCD1, LMBRD2, HMOX1, NIPBL, HIF1A, ERCC6L2, ITGB8, RHOT1, EYA1, POPDC1, TTC3, CPD, LNPK, VCAM1, PAPOLA, HACD2, PTPN13, ASCC3, CD2AP, PTPRB, DST,
SETD2, TMEM67, GOLGA4, OAS2, MPHOSPH9, EXOC2, ABCA13, HIVEP1, PAPOLG, THBS3, WASHC4, MIR9-2HG, RIF1, MAPK6, BLTP1, SPDL1, SASS6, RBM24, MIR21, WDHD1, SSR1, GPM6A, ZDBF2, COL11A1, AGL,
SOX4, FEZ1, CHD1, MAP4K5, SEMA3A, PPP1CB, AHCTF1, IGFBP5, WWC2, STXBP3, PHIP, BIRC2, TRIM24, ANO6, STK26, CCP110, SCAMP1, PCDH18, ARSL, IFI44, EPHA3, CENPE, DHX36, CLOCK, THOC2,
PPP2R3A, ATM, SKIC3, TAF9B, LYSMD3, DLGAP5, ATP2B1, BASP1, ZNF780B, SUZ12, RHOJ, EEA1, CEP350, UFL1, ASAH1, TMTC3, ECT2, ATR, PLCB1, DENND4C, NHLRC2, NPIPB3, SMARCA1, OGFRL1, RSF1,
DIAPH3, SCAF11, NMD3, CENPC, USF3, LRRC37A4P, ABI3BP, PDS5A, KIF5B, STAG1, SULF1, MOSPD2, COPS2, KNL1, MTREX, XRN1, MALAT1, ITGB4, XPO1, TRIM2, ANKRD36C, CAPN7, MORC3, DEK, ARID2,
SREK1, TAOK1, LOC100132764, PSD3, CAMSAP2, POLR1F, HSD17B12, EDEM3, DLD, IQGAP1, CENPF, KIF15, MYSM1, SNX14, SPATA6, SNAPC1, AGAP9, PIK3CA, PIK3C2A, SF3B1, RESF1, ROBO1, OPA1, NFAT5, ATG2B,
SNORD25, MED13, CILK1, F2R, DCPH1, QSER1, TCF4, AQP1, KIF18A, BMPR2, ZNF652, FMR1, GABPA, RB1CC1, BRCA1, SHOC2, NRN1, CDH11, BRWD3, ALCAM, PLOD2, BLZF1, NUFIP2, SMC2, LPIN1,
CHD9, FNBP1L, HELZ, GPBP1, LIN7C, SCYL2, ANKIB1, H1-3, TASOR2, BIRC6, CWC22, TBC1D23, BARD1, ARRDC3, ZNF638, LRRCC1, COPB1, ANXA1, KIF11, IFT80, MBNL2, LRBA, DEPDC1, FLJ36840, RLF,
SOS1, SMC5, ROCK2, GOLGB1, TENM1, NUF2, FER, SLC30A9, KTN1, KIF13A, DNAJB4, USP25, UTP20, LTN1, CCNC, SBNO1, PPP4R2, GNA13, CAPZA2, CEP97, CCDC14, TBL1XR1, AMOT, ADGRG1, IBTK,
RAD50, RO60, MICU2, SLC12A3, ARHGAP21, DNAJC13, DTX1, VEGFA, CCDC88A, UGCG, PIGK, TIA1, PRUNE2, PI15, ASPM, ERGIC2, GMFB, OSBPL8, CLTC, HAT1, TMEM106B, SOS2, KIF14, CXCL14, RGPD4,
TVP23B, TNKS2, SACS, CEP57, GFAP, ATP11C, PRP4K, VEZT, VIT, ACSL3, DSE, NRCAM, PEAK1, MX2, TOPBP1, NPAT, ADAMTS1, RC3H2, COL12A1, NKTR, ZBTB41, HELLS, GFRA1, DICER1, SMC6,
RRM2B, ANLN, HLTF, PREPL, ZMYM4, GRK3, MAP1B, THUMPD1, ZBTB38, PANK2, GPR180, HPS3, LOC100130927, ASH1L, RNF150, PBRM1, PTAR1, TMF1, VCAN, PJA2, CIP2A, KIF20B, CSE1L, XPO4, RB1,
MSANTD4, RBBP8, TRPM7, MYBL1, BROX, PHF6, PHF3

Down-regulated or lower (118):
A2M, ABCA3, ACSL5, ADAMTS2, ADRA1B, AKR1C2, ALDOC, ANKRD1, APBB1, ARHGDIB, ARHGEF9, ARRB1, ASMTL-AS1, BAGE, BDKRB1, C1orf94, CA11, CD180, CD33, CD82, CES1, CGNL1, CHST15, CPA4, CPPED1,
CSMD2, CYP2R1, DGAT2, DLG3, DOK4, DSCR8, DUSP5, DUSP6, EEF1A2, EGR1, ETV5, FAIM2, FKBP10, FOS, FOXI1, GAGE8, GALT, GLDC, GLUL, GSTP1, GTSF1, HBE1, HOMER2, HSPB8, IFITM2,
IFT27, IGHG1, ILDR2, KDR, KRT8, LDAF1, LINC00221, LINC00654, LINC00917, LOC100128840, LOC442132, LY6E, LY6K, MAGEC2, MGAT1, MIR622, MMP2, MYADM, MYEOV, MYO1D, NCK2, NRIP3, NSUN5, NT5E, P3H2,
PAGE1, PARP8, PDE9A, PITPNC1, PPP1R3F, PRAME, PTPRU, RAB3D, RDH10, RGS4, RGS9, RNF144B, RTN4RL1, RYR3, SCGB3A2, SDR42E1, SELENOW, SEZ6L2, SFXN2, SLC12A7, SLPI, SPP1, SPRR2F, SPRY4, SSX6P,
ST14, STING1, STYXL1, SYT13, TBC1D3F, TENT5B, TGFBI, TINAGL1, TM4SF19, TMPRSS3, TNFSF9, TNNT1, TPRXL, TPTE2, TRIM41, TSSK2, VAT1L, WSCD1

Set: DTX1 OE human GSE22772 sample 2357
Study: GSE22772
